NEK9 knockdown 96h HA1E
Homo sapiens, Enrichr library L1000 Kinase and GPCR Perturbations

Set type: genes differentially expressed after knockdown, knockout, mutation or overexpression of the named gene
Resource: https://clue.io/

Up-regulated or higher (300):
AAMP ABCB8 ABCC5 ACAP1 ACOX3 ACSM1 ACTL7B ACTR10 ADAM12 ADAMTS9 ADCY3 ADRB1 AHSA1 AKAP13 AKAP4 ALG3 ANGPTL7 ANKZF1 APAF1 ARFIP1 ARHGAP19 ATXN2 ATXN7 AVP AVPR1A
B9D1 BPNT2 BZW2 C1orf54 C5 C6orf120 C8G CACNA1F CALM1 CAND1 CASP3 CBX4 CCDC186 CCDC40 CCL20 CCL22 CCT8L2 CDON CDX2 CGRRF1 CHKA CHRD CHRNA2 CLN6 CNDP2
CNOT9 COMMD10 CORO2B CPEB3 CPLX2 CPT2 CRYZ CTNNA1 DCHS2 DDX21 DDX42 DDX49 DDX51 DEFA5 DGKQ DISC1 DOK2 EIF2AK3 EIF4G1 EMC8 ENTPD2 EPCIP FAHD2A FAM168B FASN
FASTKD4 FBXL4 FBXL8 FCGR3B FER FLJ20712 FN3KRP FOLH1 FOLH1B FOXC2 FOXD3 FRAT2 FRMD1 FZD8 GAA GARNL3 GDF11 GDNF GEMIN2 GEMIN7 GPR107 GPR137 GPR137B GRK4 GUCA1B
H1-6 H2AC4 H4C13 H4C7 H4C8 HAAO HBEGF HCN4 HDGFL3 HECA HERC1 HERC3 HEY2 HGF HSPA9 HSPBP1 ICAM1 IER3IP1 IL10 IL5RA INPP5K IP6K1 ITPK1 ITSN1 JTB
JUN KCNIP2 KCNJ12 KEAP1 KIF25-AS1 KIRREL1 KMT2D KRT19P2 LAMP2 LARP7 LCMT2 LFNG LINC00260 LINC01711 LOC100130354 LOC100506571 LOC100507009 LOC100507284 LOC440792 LOC646934 LRFN4 LYPLA2P1 LYST LYZL6 MAP3K11
MAP3K12 MAP4 MAP4K1 MAPK13 MBNL2 MBP METTL1 MGLL MLNR MOS MRPL52 MRPS34 MUC7 MXD4 MYO7B NACA2 NAPG NASP NBR1 NBR2 NCOR2 NDN NDUFB7 NDUFS8 NENF
NGLY1 NOL7 NOP16 NOS3 NOX3 NPAP1 NPBWR2 NTSR2 NUDCD3 NUP188 NXF2 OLFML2A ONECUT1 OR2C1 OR7A17 PAN2 PAX7 PCBP3 PDCD1 PDCD6 PDE1A PDE3A PDE6G PHF14 PIP5K1A
PITPNM3 PIWIL2 PKNOX1 PLCB2 PLEKHA4 PLOD3 PMFBP1 POLR2A POU2F3 POU4F2 PPIAL4A PPP1R13L PPP2CB PSD4 PSPN PTMS RALGAPA1 RAP1B RAPGEFL1 RCAN3 REG3A RENBP REPS1 RFC1 RHEB
RNASEL RNF126P1 RNF5 RPGRIP1 RPL35A RPL37 RPL39 RPLP2 RPS3A RPS7 RRAGA RRAGC RXFP3 S1PR2 SAP30L SCGB1D1 SCTR SDHC SESN1 SFI1 SIPA1 SLC16A10 SLC25A16 SLC25A42 SLC2A4
SLC35A2 SLC39A1 SLC49A3 SLC5A6 SLC6A11 SLC7A10 SLC7A4 SLCO5A1 SMOX SNAPC5 SND1 SOS2 SOX15 SPATA6 SPEF1 SPTAN1 SPTSSA SSX5 ST20 ST3GAL6 SYNM TAT TBC1D12 TF THRAP3
TK2 TLE6 TMPRSS4 TNXB TRMO TRMT11 TRMT5 TTLL5 TULP2 TULP4 TYW2 UBA52 VPS50 WDR43 WDR74 WDTC1 WWC1 ZCCHC14 ZFHX2 ZMPSTE24 ZNF205 ZNF236 ZNF467 ZNF835 ZNRD2

Down-regulated or lower (300):
PES1, FILIP1L, KCNQ1DN, AOC1, TNFSF12, S1PR1, CYP2E1, HRH4, PSMD2, GNAT3, BCAN, EXO5, MKKS, USP34, NFYB, ZNF287, MED4, ADGRE3, MSH4, SGCA, PIP4K2C, ZMYM3, DMC1, NUP133, CRNKL1,
H4C6, CD101, ALPI, CACNG4, PHF24, CYSLTR2, KANK3, MGAT3, NABP1, UCP3, CCRL2, PDK2, FBXO28, MYH15, DDX4, CABP5, HTR1D, PAPOLG, MTMR7, TERF2IP, ELAC1, TCP11L1, DHTKD1, DES, DNAJC28,
IRGC, GSN-AS1, OR10C1, SCN4A, ERC2-IT1, PRKG2, TMEM39B, KNL1, XRCC4, ZNF391, SEC24C, GABRA6, HBS1L, KIF23, GLP2R, LOC100506935, LOC282997, CDH12, ASF1A, UBQLN3, LILRB1, USP49, SHANK2, KANK1, HUNK,
MITF, ATP6AP2, DDHD2, UNC93A, DNAJB12, ADCY10, AMZ2, SUV39H2, MCF2, PDS5B, EFCAB6, KLRD1, HIP1, GLI1, DOC2B, CYLC2, CLCA4, PPP1R3A, LAPTM5, TMC7, MINPP1, SCN1B, ZNF551, VEZT, FAT1,
BTN2A3P, TSPOAP1, NTF3, DCAF15, THEM6, ARSJ, TAF6, CHRM2, TSBP1, PRKN, NAIP, SEMA6C, TAS2R7, FABP2, PPFIBP2, CCHCR1, FEZF2, TRO, CTSD, FCN2, PSG5, TMEM14B, TTLL3, SNAI1, CCNB1,
PURG, GRM7, R3HCC1L, ALKBH4, AFF2, ZNF407, ZNF671, LOC145678, ST7L, TFAP4, MAGEC3, KCND3, OR1A1, OR2B2, OR10H3, GPR65, STAMBPL1, MFSD11, SRSF4, LAMC2, GCNT4, ZNF576, VAMP5, MAGEB4, EIF2B2,
SNED1, POU6F1, ABI3BP, ZNF358, NOL6, CCDC82, CRY2, FRAS1, EDN1, TNFRSF11B, C17orf75, RAPGEF4, RFPL3, APBB2, GPD1, METTL16, HCRTR1, SRF, ZNF613, CYP4F11, IL26, NR1H2, CDC37, SKP2, PRMT8,
SCGB2A1, CEMP1, DYRK1B, CST1, ASB4, ZNF286A, MYO3A, EXOSC1, ADAMTS8, ANXA2P1, SYNE3, CSNK1G1, VPS13B, FDX1, GPD2, PWP1, DAAM2, HPGD, PRDM2, KIR2DL2, SLC39A2, TFIP11, SMC1A, ANKRD7, RUNX1,
KRT83, SALL1, IRS2, YIPF1, ANKS1B, AMIGO2, JAK3, HCFC1R1, PRKD3, PBOV1, BTBD7, ITPKC, MINDY2, RAB1A, TRIP11, PSMD12, SPTA1, ANKRD34C, GTF2A2, ZNF204P, MUC3A, RAN, PMS2P4, SSTR5, KRTAP5-9,
GTF3C2, CYB5B, NPVF, ZNF81, SUPT4H1, LINC01963, NR2F1, TMPRSS2, USP46, LGALS13, SIRT7, MAP7, CDC42EP4, LRRC40, AHCYL1, FARSA, ZDHHC8BP, KIR3DL1, VCL, TAAR5, TSN, HOXC13, CDH8, MSX2, SETD4,
ASIC4, PSME4, MIA3, CYLC1, TUBBP5, NGB, ZNF749, CNGB3, PDGFRB, CTAGE1, PTTG2, PIK3CB, SIRT1, NIN, ZNF239, CACNG5, SLC4A1AP, PIP5K1B, KIAA0509, WDR59, CHRNA3, SH3TC2, NUFIP1, SPACA1, NOL4,
AGRN, MTNR1A, COL6A2, LIMS2, GRM1, PHACTR2, FAM186A, CEP97, CST5, PHC1, SERPINB10, ALOXE3, RFTN1, NDUFAF7, EXOC6B, LILRA1, IL2RA, RARS2, CCR2, LRP12, AP1M2, SCN10A, NSUN7, ZNF132, PRPH2
